Organism: Homo sapiens
Source: Enrichr library LINCS L1000 Chem Pert Consensus Sigs
Set type: genes differentially expressed after treatment with a drug or compound
Resource: https://maayanlab.cloud/sigcom-lincs/#/Download

Up-regulated or higher (247):
INSR, BHMT2, PAH, SRBD1, ASCL1, MEIS2, GABRP, CCL4, AMBP, COL9A2, VTCN1, TOP2A, HSD17B6, ARNT2, CD22, CCDC86, FGA, ANXA2, PEG3, CFI, DNAJA3, RIDA, NAP1L2, ENPP1, PRMT1,
STK26, FMO3, KIF20A, ANXA10, IGSF3, ARPC5, MYH10, COCH, TXNDC9, RRAS2, ISOC1, CADPS2, DIPK1A, MLPH, SDC1, PRKD3, IRS2, CAMP, MSH2, NOL3, CDC42EP3, SCN3A, PCP4, THBS1, SUPV3L1,
PLCXD1, NOX4, PCK2, DNAJC7, LGMN, CDH3, APOC3, APOB, TNF, EPCAM, C5, MOXD1, CA12, PAGE4, STEAP3, SYK, DENND1B, ROBO1, CAND1, ASGR1, NDFIP1, F9, RIC8A, SERPINF2, NELL2,
TF, CYP1B1, DPYD, FMO5, ANP32A, SUSD4, ITIH2, SDC2, FGL1, KRT15, CPB2, GPRC5C, ASPN, NEFH, ARG2, MS4A1, TCEAL2, AZGP1, PON3, ENC1, LBP, EXT1, SOBP, A2M, MSMB,
ID1, PIEZO1, DEFA4, SLC4A4, SFRP4, RFC5, CHI3L1, ADCY9, PSMF1, MCM2, NUP85, ANXA4, APBB2, CHST2, EXOC7, CSRP1, ALB, PCSK6, PAFAH1B1, PLCL1, AKAP1, SCUBE2, CA2, DTX4, NXN,
APOH, COL5A2, ORM1, PRG2, FGB, LDB2, CEACAM8, TNS3, POU2AF1, TK1, ITIH3, SHB, ADH1A, GOLM1, MXRA7, BTG2, PPP1R13B, GOT2, GSTA1, NHERF1, CEACAM1, SYT17, TAGLN, KCNK12, SNAI2,
IGFBP1, PER3, PTGIS, ABCA2, DUSP2, RAD23B, RBP4, PDE4A, RARRES2, PAX5, CD19, STON1, FXYD6, CERS2, NFKB2, CXCL12, CERS4, CAPN2, EPB41L4B, XYLT1, PLEKHM1, PLIN2, IFNAR1, HPGD, ADGRL2,
CCL5, FGG, CES1, COL4A6, BNC2, HGD, C7, ECHDC2, CYP2C8, CRABP1, HPD, SLPI, PIEZO2, SERPINA3, CYP2E1, NR2F1, SMC1A, ZNF423, RXRA, LRRC47, PDGFRA, HHEX, THBS2, IFRD2, MAGI2,
NVL, GPSM3, KRT19, AHSG, CP, RBP1, CDC25B, SLC16A5, PLK1, AK4, GNAS, MS4A3, BCL2, GC, OGN, SLC35E2B, HYAL1, TM4SF4, NFATC3, ELANE, ARMCX1, ESRP2, DNAJB1, CYB5R2, CLTC,
PEG10, MT1E, CALCA, MN1, DUT, AMIGO2, ARG1, FEZ1, S100P, ST6GAL1, POSTN, TBC1D9, NACC2, ISLR, PDE8B, EXOSC4, LTF, DCHS1, CDC20, SAMSN1, ABAT, COL4A3

Down-regulated or lower (244):
ABCG1, ABHD5, ACKR1, ACKR3, ADAMTS1, AKR1C3, ANKRD28, ANXA13, APOD, APOLD1, AQP1, AQP3, AREG, ARHGAP29, ARHGEF6, ARL6IP5, ASPH, ATF3, ATG3, ATP5ME, ATP6V1F, BHLHE41, BPGM, BRD2, BTG1,
BUD23, CALML4, CASP2, CCNB1IP1, CD163, CD1E, CD36, CD4, CD59, CD99, CDH17, CDH2, CDK7, CDKN2A, CEACAM5, CFAP298, CFD, CGRRF1, CHEK2, CLCA1, CLTB, CLU, CNPY3, COL15A1, COL4A2,
CRIP1, CRIP2, CRY1, CSF1R, CTSS, CTSZ, CYFIP2, CYTL1, DAB2, DACH1, DCBLD2, DDIT4, DDX3Y, DEFA5, DEFA6, DRC9, DVL3, E2F2, EDNRB, EIF1AY, EIF2S3, EMP1, EMX2, ENO2, ERAP2,
ETHE1, F13A1, F2RL1, FAR2, FDPS, FGFR1, FOSB, FYB1, GDF15, GGCT, GM2A, GMDS, GNG11, GPM6A, GSN, GSTA4, GUK1, HEBP2, HIP1, HMG20B, HMOX1, HNRNPL, HSPB8, IFI27, IFI44L,
IFI6, IFIT1, IFITM1, IGFBP5, IGSF6, IKZF1, IL15, IL6R, IL6ST, ISG15, ITGA5, ITGAE, ITGAV, ITIH5, ITM2A, JAM2, KDM5D, KLF4, KLF5, KLF6, KLHL24, KRT1, KRT10, KRT20, LAMA3,
LDHB, LEF1, LGALS4, LPIN1, LPXN, LSG1, LSM5, LXN, LY75, MAB21L2, MAN1A1, MAP1A, MAP7, MCAM, MEIS1, METTL5, MGLL, MGST3, MICA, MLF1, MMP3, MTHFD2, MUC2, MX1, NEDD9,
NETO2, NFATC1, NOTCH3, NPC2, NPR1, NRN1, OAS3, PARP2, PDE4DIP, PDK1, PDK4, PERP, PLA2G15, PLCB4, PPA1, PPIH, PRAME, PSAP, PTGDS, PTGS2, QPCT, R3HDM4, RAB11FIP1, RABAC1, RAMP1,
RARRES1, RASA4, RBMX2, RCAN1, RDH11, REG1A, REG1B, RGS2, RNASE1, RPL36, RPS4Y1, RRAD, RRS1, RWDD1, S100A11, S100A14, S100A8, SAP18, SCGB2A2, SELL, SERPINB6, SH3BP4, SH3YL1, SLC26A3, SLC38A6,
SLC44A4, SOX17, SPINK4, SPON1, SRC, SRGN, STAB1, STC1, STK17A, STN1, STXBP6, TACSTD2, TCEAL1, TCF7, TCIM, TFF3, TGFBI, TGFBR2, TIAM1, TICAM1, TIMP4, TKTL1, TM4SF1, TMED3, TMEM14B,
TNC, TNFAIP6, TPPP3, TRIM22, TSC22D1, TSC22D2, TSPO, TUBB2A, TYROBP, TYRP1, UFM1, USP18, VWF, WFDC1, YPEL5, ZC3H15, ZEB2, ZMAT3, ZYX

Set: Dipropyl-Dopamine
